Silenced gene: EIF2B5
Species: Homo sapiens
Database: CM4AI KOLF21J CRISPRi Gene Perturbation Atlas, Harmonizome

Up-regulated genes (354):
FCN3, RECQL4, SYNDIG1L, TRPC3, GLIPR1, CNTNAP5, NADSYN1, HTR1E, PHF11, SRBD1, MANSC1, CAV2, DAW1, CFAP119, BEST2, E2F6, NPHP1, ACAP1, KRT7, SIX5, KBTBD11, PHETA1, HOGA1, FGF2, HAS2,
KCNJ12, DRC12, ANXA13, C17orf100, SLC17A6, C3orf70, ACVR1C, BRPF1, UGT3A1, RBM42, ATPSCKMT, PIEZO2, VILL, GPR146, FRS3, PHYH, GGTA1, IGSF11, CNTFR, AOC1, GATD3, FAM110D, WTAP, CNGB3, MGARP,
TBX3, PAQR7, CAVIN3, NOCT, SERPINA5, POLD1, BAIAP3, CARS2, LOC114841035, DNAH3, PROS1, DNAAF3, DNAJC30, FBLN2, SPMIP3, PEX11B, HHEX, NBDY, TMC2, SMN1, HES2, PKD1, NOL3, VASH1, TJP3,
SLC1A2, MEIOSIN, IGSF10, STARD8, LRRC51, EIF2S3B, CLSTN1, ARL9, ATP1A4, RAB33A, ADIRF, MAD2L2, KRT222, TIE1, ROR1, TMOD4, IL13RA1, SPATA45, RANBP3L, SPATA24, NOXO1, XKR9, TRIP12, ATP8B3, EFEMP2,
UPK1A, RPL30, CYTIP, HEY2, SLC17A4, ATP5MF, ZNF333, KPNA7, FAM178B, MICU1, GYPE, ARFGAP1, CLTRN, ZNF667, HAPLN4, IGFBP2, SNAPIN, SLC2A1, PF4, EEF1A2, ZNF491, OSBPL10, SPECC1, PPIL2, TMEM87B,
OXTR, EXOC3L2, GATC, GLUD2, ZNF222, ODAD1, RBM38, NOTO, SYNDIG1, HAL, PLAT, ACRBP, PP2D1, TRAP1, HEPHL1, SLC12A5, NR1D1, LRIG1, VSTM2L, KLF15, ACTRT3, ANO7, CALHM5, GBGT1, ST6GALNAC2,
MSRB2, CD200R1, MPO, B9D2, NCAN, TMEM106A, H2BC7, PCDHGA12, VCX3A, GBX2, THRA, TLE2, TNFRSF6B, ZNF671, MYORG, SPIRE2, PHPT1, TCEAL5, NYX, ADA2, RAPSN, TSPAN3, POU5F2, SYTL1, HMGN4,
UTRN, ZFP69B, ADAMTS14, PTPN1, RAMACL, RASGRF1, CRISPLD2, WDR64, H2BC9, SLC4A9, KCTD19, TGFB3, CLCC1, POLM, SYTL3, KDM5B, C2orf72, ADGRB1, LRRC4, RANBP10, CATSPER4, OR2A7, PCDHGA8, SLC37A4, RBP5,
VWC2, ADAMTSL3, CRYM, CORO2B, SPRYD7, PPIL6, PPM1J, LRRN3, CDK15, EHD2, ZSCAN22, AGBL2, IL17C, KLF9, ZBTB35, DNAH17, SPDYE4, TNFSF4, ERI2, SIRT4, OTOF, SLC67A1, NBPF8, ZNF723, MMP26,
FGF14, MCMDC2, ZCCHC18, PRPF19, ZNF578, C6orf163, IRX5, ASB16, TINAGL1, SLC5A2, SLC2A7, KIF9, TMEM233, AHRR, CAPN13, ZNF772, FREM3, XK, SMIM45, WBP1L, TOGARAM2, MANSC4, SLC51A, CRB2, VSIG10L2,
MYO18B, RAB9B, RADX, NPIPB12, LY6G6C, CFAP251, AQP4, PKP3, SNCAIP, PLXDC1, AGPAT1, HIGD1B, CRHR1, RNF207, ST3GAL5, TRAF7, TSPAN17, CMYA5, MKX, CAPN3, SPOCD1, ZSCAN12, FN3K, SLC46A3, OR2A5,
SLC5A11, EXO5, ARHGAP4, PSORS1C1, LMF2, NPY5R, FBRSL1, RND1, ALPK3, FBRS, ANOS1, TRIM58, ADAM29, HCK, TCTN2, POSTN, BAZ2A, LBP, TM6SF1, KLK7, MYT1, KCNAB1, WNT3, TRAM1L1, IRF7,
C2, SMPD3, GATB, PRH1-TAS2R14, MORC4, MT1M, GPRC5D, GRK4, STAG3, SMAD3, TNFAIP8L2-SCNM1, UBA7, SNAI2, BAHCC1, PHF7, PIERCE1, ASB14, BOLA2B, CLEC2L, BGLAP, NEK6, METTL18, NME8, NIPSNAP3A, SPDYE5,
CDH18, ECE2, RPEL1, FMO3, MSS51, CACFD1, GPR150, TMC1, SHISAL1, IL18, SOX7, VKORC1, DEUP1, HRH4, GFUS, HCLS1, TMEM65, NOX4, ADAM21, PDGFRA, QSOX1, SIGLEC10, CD4, ZNF879, REM2,
BMP7, MEIOB, ZNF688, SLC43A3
